Troxipide-1200 mg/kg in CMC-Rat-Heart-3d
Rattus norvegicus, Enrichr library DrugMatrix

Set type: genes differentially expressed in rat or human cells and tissues after a compound
Resource: https://ntp.niehs.nih.gov/drugmatrix/

Up-regulated or higher (301):
Abcf2, Acaa2, Acadl, Acadvl, Acat1, Acsl1, Adora3, Ak3, Alb, Amfr, Anxa5, Apoo, Araf, Arf5, Arrdc2, Atp5f1a, Atp5f1c, Atp5f1d, Atp5mc1, Atp5mc2, Atp5pb, Atp5po, Atp6v1f, Baiap2, Bcas2,
Bhlhe41, Bola3, Bpnt1, Btf3, C1h11orf58, Cavin1, Cavin3, Cbr4, Ccng1, Cd320, Cd36, Cd63, Cidea, Clic5, Col6a1, Col6a3, Copb2, Cox15, Cox17, Cox5a, Cox6a2, Cox7b, Cox8b, Cpd, Cpt1b,
Cpt2, Cryab, Csrp1, Csrp3, Cstb, Ctla2a, Ctsd, Cyb561, Cycs, Cyp1a1, Cyp2e1, Cyp4b1, Dars1, Dcn, Dcxr, Ddx24, Ddx6, Decr1, Dgat2, Dhrs7c, Dnaja2, Dpp7, Dsp, Echs1, Eci3,
Edf1, Eef2, Ehd2, Ehd4, Eif2s1, Eif3a, Eif3g, Emc3, Enc1, Esam, Etfb, Ets2, Fabp4, Fam111a, Fam162a, Fhl1, Fitm1, Fkbp5, Fmc1, Folr1, Fth1, Fundc1, Fxyd2, Gadd45a, Gbe1,
Gc, Gclc, Gda, Gdi2, Gfm1, Gipc2, Glod5, Gmpr, Got2, Gpihbp1, Gpx3, H1f0, Habp4, Hadh, Hadhb, Hao2, Herpud1, Hibadh, Higd2a, Hikeshi, Hipk1, Hipk2, Hmgn1, Hmox1, Hnrnpa1,
Hp, Hprt1, Hsd17b10, Hspa5, Hspb6, Hspb7, Hspb8, Ibsp, Idh3g, Igfbp6, Isca1, Ivns1abp, Kcna2, Kcnt1, Kdelr1, Klf15, Klf9, Lamtor2, Ldhb, Lgals3, Lhfpl6, Lmcd1, Lmod2, LOC120101643, LOC120102456,
Lrp1, Ltap1, Ltbp4, Macrod1, Maf1, Map2k1, Med1, Mfge8, Mgp, Mlycd, Mmp2, Mmrn2, Mpp1, Mrpl15, Mrpl32, Mrpl9, Mrps24, Mrps35, Mybpc3, Myh9, Mylk3, Napa, Ndufa3, Ndufaf8, Ndufs7,
Nexn, Nit2, Nme2, Nol3, Nop53, Npm1, Nr1d2, Obscn, Oxr1, Pabir1, Parm1, Pccb, Pdk1, Pdk4, Pdlim1, Pdp1, Pdrg1, Pecam1, Pecr, Penk, Perp, Phldb1, Phospho1, Plec, Pln,
Pmpca, Pnpla2, Popdc2, Ppm1a, Ppp2ca, Ppp2r1b, Psma1, Psma2, Psma4, Psma5, Psmb10, Psmc1, Psmc4, Psmd2, Psmd3, Psmd4, Psme1, Ptgr2, Ptp4a3, Pxmp2, Qki, Rab11a, Rab11b, Ramp2, Rapgef5,
Rbm3, Resf1, RGD1561181, Rgs5, Rhoa, Rnaset2, Rnf166, Rnps1, Rock2, Rpl10a, Rpl29, Rpl32, Rps10, Rps11, Rps17, Rpsa, RT1-Da, Samm50, Schip1, Selenbp1, Selenop, Selenow, Septin2, Serping1, Sert1,
Sertad1, Sesn1, Slc25a20, Slc2a4, Slpi, Smad5, Smtn, Snw1, Sparc, Spry1, Sptbn1, Srrm2, Srsf5, Stat3, Stmp1, Strn, Suclg1, Tacr1, Tbca, Timp2, Tmed2, Tmem126a, Tmem50b, Tmem82, Tmod1,
Tnfrsf12a, Tnni3, Tns1, Tpd52l1, Tpm1, Tpm4, Tpt1, Trim72, Tsc22d1, Tsga10, Ttc1, Txndc15, Txnip, Ube2b, Ubqln4, Ugp2, Uqcrc2, Usp2, Vps25, Vps29, Vps51, Wbp2, Wdr45, Ybx1, Ypel3,
Zbtb7a

Down-regulated or lower (299):
Abcb6, Abtb2, Acads, Acly, Acsl3, Acta1, Actl6a, Adam15, Adprhl1, Afg3l2, Agrn, Akap4, Alas1, Alas2, Alkbh3, Alpk3, Ammecr1l, Ankmy2, Ankrd10, Ankrd13c, Ankrd46, Ankrd9, Anp32e, Ap1s2, Apln,
Arap1, Arhgap21, Arid2, Arl8b, Armcx3, Atp1b1, Atp5mc3, Babam2, Bckdhb, Bmal1, Bpgm, Btbd1, Bzw2, Calm2, Calm3, Casq1, Cavin2, Ccdc126, Ccdc141, Ccdc59, Cd74, Cdc42, Cdk11bl1, Cdv3l1, Cggbp1,
Chchd3, Chordc1, Cisd1, Cited4, Ckap5, Clk4, Clns1a, Cltc, Col5a3, Cops9, Coq10a, Coq3, Coq9, Cs, Csde1, Ctbp1, Ctsh, Cyb5b, Daam1, Ddi2, Ddit4l, Ddx27, Degs1, Dkk3, Dlat,
Dlc1, Dlg1, Dnaaf9, Dnajc15, Doc2g, Dram2, Dusp7, Dync1li2, Dynll1, Dyrk2, Ednra, Efr3a, Egln1, Egln3, Ehd1, Eln, Emc10, Enpep, Fat1, Fblim1, Fem1b, Fh, Fhl2, Flna, Fos,
G0s2, G3bp2, Gask1b, Gclm, Gja1, Gnb1, Gpc1, Grn, Gstp1, Hand1, Hmgn3, Hnrnpm, Hspa8, Hspb3, Htra3, Igfbp5, Immt, Inha, Inpp5a, Irf7, Itm2c, Jam2, Kank1, Kat2b, Kcnk3,
Klc4, Kmt2c, Lamp1, Lamtor1, Laptm4b, Ldha, Ldhal1, LOC690109, Lrpprc, Lsm14a, Lsm5, Lypla2, Map4k3, Mapk6, Mavs, Mdh1, Mfn2, Miga2, Mknk1, Mrfap1, Mrpl28, Mrpl43, Mrps30, Msl2, Mtx2,
Myadm, Myh11, Myl3, Nae1, Ndufa5, Ndufb10, Ndufb11, Ndufb5, Ndufb8, Ndufs2, Ndufv2, Nedd8, Nipsnap1, Nnt, Nomo1, Nptxr, Obscn, Ola1, Orc4, Osbp, Otud4, Pacc1, Pacsin2, Papola, Pcbp1,
Pcsk6, Pcsk7, Pdk2, Pgam1, Pgm2, Phb2, Phpt1, Pitpnb, Pkdcc, Pkig, Pkp2, Pla2g5, Pmvk, Pnrc1, Polr2f, Ppp1cb, Ppp1r14c, Ppp1r3c, Prkar2a, Prp2, Prr5l, Psmc5, Ptpn11, Pts, Puf60,
Rab11fip5, Rangrf, Rbbp7, Rbm8a, Rbpms, Rbpms2, Rfc1, Rhot1, Rnf10, Rnpep, Rpl21, Rpl23, Rpl39, Rpl6, Rps19, Rps20, Rps6, Rps8, Rrad, Rsad2, Rtl8a, Rxrg, S100a16, Sar1b, Scn7a,
Scp2, Sdcbp, Serbp1, Sf3b2, Sgcb, Sh2b1, Sh3bgr, Slc25a3, Slc25a4, Slc38a2, Slc4a1ap, Sln, Smap2, Smpd1, Snrnp27, Sorbs1, Sorbs2, Sparcl1, Spcs3, St3gal5, St3gal6, Stmn1, Stn1, Sugp2, Taf11,
Tagln2, Tcp1, Tfrc, Thada, Tigar, Timm10, Tjp1, Tle5, Tmcc2, Tmem184b, Tmem38a, Tmem41a, Tmpo, Tor1aip1, Tpm2, Tppp3, Trak1, Trappc13, Trappc2, Trim35, Tsen34, Tspan12, Tspan3, Ttn, Ttyh3,
Tuba1b, Tubb4b, Tubb5, Ube2j2, Ubl3, Uqcrh, Vdac2, Vdac3, Vegfa, Vegfb, Vim, Wdr13, Wls, Wsb2, Xirp1, Xpo7, Ybx3, Ywhah, Zeb1, Zfand6, Zfp142, Zfp330, Zfp36l1, Zup1
